# Treprostinil

Organism: Homo sapiens
Source: Harmonizome dataset DeepCoverMOA Drug Mechanisms of Action
Set type: drug perturbation
Association: gene-small molecule associations by differential expression of gene following small molecule perturbation
Measurement: protein expression by mass spectrometry

High expression (99):
- FN1 (fibronectin 1)
- CNTLN (centlein)
- MYH13 (myosin heavy chain 13)
- TFR2 (transferrin receptor 2)
- FKBPL (FKBP prolyl isomerase like)
- CCDC57 (coiled-coil domain containing 57)
- ABHD3 (abhydrolase domain containing 3, phospholipase)
- CCDC170 (coiled-coil domain containing 170)
- MPHOSPH9 (M-phase phosphoprotein 9)
- ATXN1L (ataxin 1 like)
- PIK3CD (phosphatidylinositol-4,5-bisphosphate 3-kinase catalytic subunit delta)
- VASN (vasorin)
- FRMPD3 (FERM and PDZ domain containing 3)
- ATP9A (ATPase phospholipid transporting 9A)
- MED28 (mediator complex subunit 28)
- DEF8 (differentially expressed in FDCP 8 homolog)
- CEP295 (centrosomal protein 295)
- HACE1 (HECT domain and ankyrin repeat containing E3 ubiquitin protein ligase 1)
- VMA12 (vacuolar ATPase assembly factor VMA12)
- TMEM129 (transmembrane protein 129, E3 ubiquitin ligase)
- SLC10A4 (solute carrier family 10 member 4)
- VMA22 (vacuolar ATPase assembly factor VMA22)
- GRTP1 (growth hormone regulated TBC protein 1)
- MEGF6 (multiple EGF like domains 6)
- MAP3K21 (mitogen-activated protein kinase kinase kinase 21)
- CARD8 (caspase recruitment domain family member 8)
- ANKRD39 (ankyrin repeat domain 39)
- WHR1 (winged helix repair factor 1)
- SLC38A12 (solute carrier family 38 member 12)
- EVA1C (eva-1 homolog C)
- NOTCH3 (notch receptor 3)
- TLE1 (TLE family member 1, transcriptional corepressor)
- ANKEF1 (ankyrin repeat and EF-hand domain containing 1)
- TOB1 (transducer of ERBB2, 1)
- NRP1 (neuropilin 1)
- TWSG1 (twisted gastrulation BMP signaling modulator 1)
- BOD1 (biorientation of chromosomes in cell division 1)
- GEMIN2 (gem nuclear organelle associated protein 2)
- BTBD8 (BTB domain containing 8)
- TMEM39B (transmembrane protein 39B)
- HOXB4 (homeobox B4)
- TNNI3 (troponin I3, cardiac type)
- ALDH1L1 (aldehyde dehydrogenase 1 family member L1)
- FAM199X (family with sequence similarity 199, X-linked)
- HROB (homologous recombination factor with OB-fold)
- SARAF (store-operated calcium entry associated regulatory factor)
- CLASP2 (cytoplasmic linker associated protein 2)
- IFT70A (intraflagellar transport 70A)
- BCAS2 (BCAS2 pre-mRNA processing factor)
- SPIN4 (spindlin family member 4)
- MSMO1 (methylsterol monooxygenase 1)
- SMIM26 (small integral membrane protein 26)
- ARSB (arylsulfatase B)
- PLXNB1 (plexin B1)
- RUSC2 (RUN and SH3 domain containing 2)
- ADGRV1 (adhesion G protein-coupled receptor V1)
- PHF1 (PHD finger protein 1)
- PRKD3 (protein kinase D3)
- ESYT2 (extended synaptotagmin 2)
- RFLNB (refilin B)
- ALS2CL (ALS2 C-terminal like)
- TUBAL3 (tubulin alpha like 3)
- BMP4 (bone morphogenetic protein 4)
- RAB30 (RAB30, member RAS oncogene family)
- CDC37 (cell division cycle 37, HSP90 cochaperone)
- PABPC1 (poly(A) binding protein cytoplasmic 1)
- EPB41L1 (erythrocyte membrane protein band 4.1 like 1)
- GRHL1 (grainyhead like transcription factor 1)
- PIP5K1A (phosphatidylinositol-4-phosphate 5-kinase type 1 alpha)
- DNASE1L1 (deoxyribonuclease 1 like 1)
- AMMECR1 (AMMECR nuclear protein 1)
- SETDB2 (SET domain bifurcated histone lysine methyltransferase 2)
- ZFHX3 (zinc finger homeobox 3)
- IL27RA (interleukin 27 receptor subunit alpha)
- GSTA1 (glutathione S-transferase alpha 1)
- KLF5 (KLF transcription factor 5)
- COPZ1 (coat protein complex I subunit zeta 1)
- ZC3H14 (zinc finger CCCH-type containing 14)
- HACD2 (3-hydroxyacyl-CoA dehydratase 2)
- PPP1R13B (protein phosphatase 1 regulatory subunit 13B)
- GTF2A2 (general transcription factor IIA subunit 2)
- MICB (MHC class I polypeptide-related sequence B)
- ZNF395 (zinc finger protein 395)
- CFAP410 (cilia and flagella associated protein 410)
- IGFN1 (immunoglobulin like and fibronectin type III domain containing 1)
- MICOS10 (mitochondrial contact site and cristae organizing system subunit 10)
- BCDIN3D (BCDIN3 domain containing RNA methyltransferase)
- REEP1 (receptor accessory protein 1)
- PSMD4 (proteasome 26S subunit ubiquitin receptor, non-ATPase 4)
- ZNF276 (zinc finger protein 276)
- CC2D2A (coiled-coil and C2 domain containing 2A)
- USP53 (ubiquitin specific peptidase 53)
- CCT6B (chaperonin containing TCP1 subunit 6B)
- ETNK2 (ethanolamine kinase 2)
- AURKAIP1 (aurora kinase A interacting protein 1)
- TXNL4B (thioredoxin like 4B)
- SOCS7 (suppressor of cytokine signaling 7)
- AKNA (AT-hook transcription factor)
- C2orf76 (chromosome 2 open reading frame 76)

Low expression (100):
PIP, SH3BGRL2, MIB2, FOXO1, SMTN, GAB1, AUNIP, ENO1, EFNB2, MKRN1, RFNG, TRAF3IP2, KMT2B, DPY19L2, NALCN, MISP3, GPANK1, XTBD1, ALG3, ITGB1BP1, PRDM4, DIPK1A, RNASE4, EHF, DYNC2LI1,
DSCAM, TEN1, ODF2L, ZNF672, HNF4A, SNX10, PTPRB, TPGS2, IL6ST, TRIML2, LSM5, FAM133A, SEMA4F, SLC6A17, SLC15A4, ATP6V1F, SLC43A2, NQO2, SDR16C5, DNAJC22, CLCN7, DNAL4, YBX3, ZNF490, BEND7,
APOBEC3G, FOXC1, CILP2, VPS54, ZNF483, CCND3, TRAM2, INHBA, HIPK1, AGAP2, CMC1, CAB39L, MID1IP1, ABCA7, HAL, HSH2D, PML, PFN2, ZNF823, ZNF652, MID2, AMPD1, SGTB, RBMS1, MYZAP,
ZNF362, ZNF264, SLC25A26, TSPAN4, PDE2A, TNFSF9, PCBD2, HM13, SARDH, SUCLG2, ADCY6, LEPROTL1, ZNF711, SDCBP, KLC1, DCAF16, WDR19, AP5S1, DCAF4, BDP1, HIVEP3, CRELD1, ALDH1A1, ARAP2, LTAP1

Link: https://pubchem.ncbi.nlm.nih.gov/compound/6918140
